Gene list: GSE145215_2_v_3_krt13_mouse
Species: Mus musculus (genes given as human orthologs)
Database: Harmonizome dataset RummaGEO Gene Perturbation Signatures
Description: control tongue p0 biological rep age vs krt13 ko tongue p0 biological rep age (RummaGEO, )
Study: GSE145215
Link: https://rummageo.com/term-search?q=GSE145215
Set type: gene perturbation
Association: gene-gene perturbation associations by differential expression of genes across RNA-seq samples from NCBI GEO
Measurement: gene expression by RNA-seq

Increased expression (121):
ARHGAP40 POLR3G IL1R2 ANKK1 MACC1 KRT16 HOPX MPZL3 SCEL PTK6 GPR15LG KRT23 PRSS22 ACSBG1 TINAGL1 TLCD3A TINCR TMIGD1 TMEM40 ATP6V1C2 KRT6B ARAP2 DHRS9 FABP5 ABCA12
CERS3 GRAMD1C ALOXE3 NEBL IL18 CPEB2 BPIFC CEACAM19 HSD17B2 MAL2 RNF39 SDR9C7 CHIT1 LPIN2 ANKRD22 TRPV3 EPHX3 TMPRSS11D EREG PLA2G3 HPGD CAPNS2 ELOVL4 TMEM154 DSC2
CHMP4C SDR42E1 HACE1 NIPAL1 DMKN KLK11 SERPINB2 IL36G KRTDAP GPX2 PLEKHN1 ANXA9 FAR2 CA13 CLDN17 GDPD3 NFKBIZ PDZK1IP1 ELF5 KLK5 SPTSSB DSG3 SLC10A6 SERPINB5 KCTD4
CRABP2 GJB6 KLK8 PLA2G4F HRNR ATG9B FGFBP1 ANXA1 SLC28A3 KLK13 CPA4 CRISP1 APOC2 ESYT3 NIPAL2 RPTN ENDOU PTGR1 HPSE NIPAL4 PGLYRP4 POF1B GPR87 S100A14 TPRG1
IL36RN PADI1 PERP SDCBP2 SPINK5 UGCG RNF224 TKTL1 LY6D HYAL4 KLK7 ACER1 IL36B SLC5A1 TMPRSS4 HEBP2 GRHL1 ADH7 PLA2G4D IL1RN C15orf62
